# FZD4

Organism: Homo sapiens
Source: Harmonizome dataset CM4AI KOLF21J CRISPRi Gene Perturbation Atlas
Set type: gene perturbation
Association: gene-gene perturbation associations by differential expression of gene A following perturbation of gene B
Measurement: gene expression by RNA-seq

frizzled class receptor 4. This gene is a member of the frizzled gene family. Members of this family encode seven-transmembrane domain proteins that are receptors for the Wingless type MMTV integration site family of signaling proteins. Most frizzled receptors are coupled to the beta-catenin canonical signaling pathway. This protein may play a role as a positive regulator of the Wingless type MMTV integration site signaling pathway. A transcript variant retaining intronic sequence and encoding a shorter isoform has been described, however, its expression is not supported by other experimental evidence. [provided by RefSeq, Jul 2008] (NCBI Entrez Gene Database, 8322)

Increased expression (278):
GNAT3, EFCC1, HES2, ZMYND15, TIGD6, TAF9B, NT5C1B, OTOP3, C1QTNF9B, TRIM60, SNX31, C10orf67, SLC37A2, MT1M, ABCA4, ISL1, UTP15, SPDEF, SUSD2, DYDC1, TMEM184A, RAD9B, C22orf15, SPACDR, PPP1R3G,
C22orf31, ADGRA1, REP15, CA1, HEATR9, OLFM4, SLC16A6, MILR1, PAX8, CD19, TMEM176B, BTK, GNLY, ADRB2, NME5, CD160, SLC25A46, GPR26, ZNF556, CIB4, STEAP4, FAM9B, TLDC2, FGF9, WAS,
ST8SIA6, SMCO3, DHRS9, SOST, HIGD1C, RGPD3, FAM181B, GMFG, FABP12, DLX4, CRYGA, OXT, TAS2R13, TRPC5OS, LGALS2, HLA-DPA1, DPYSL4, AIPL1, PITX2, KNG1, ACKR5, GPAT3, CES4A, YIPF7, TAS2R60,
ALX1, TCERG1L, OR2T8, GPR37L1, OR51M1, PIGZ, TBX10, FYB1, ALPG, LOC114841035, CIMIP4, TEX53, IRF2-DT, CTXND1, TMEM238L, TMEM272, UBE2L5, DUSP29, GASK1B, GUCY1A1, NDP, MROH5, DLK2, PCDHA3, RLBP1,
FAM3D, TAS2R5, ZNF285, STKLD1, CD96, PDE6A, SPOCK2, LRRD1, CDH5, PTPRH, CACNA1S, ABCB11, ARHGAP15, BLNK, SBSN, EXOC3L4, SEMA3F, KLRF1, HSPB6, SLC45A2, TLR7, HAPLN2, SCG2, ECM1, TESPA1,
UBQLNL, SERPINB10, BTNL9, C11orf97, CYP2A6, CLEC4D, ENTPD2, C2CD4B, RAD51AP2, OXGR1, SHOX2, ZMYND10, ERMN, TBPL2, TRMT2A, STAB1, NGB, APOF, RPA4, CCDC154, PCDHGA6, HCLS1, MUCL1, MEPE, CXorf58,
PLA2G5, DRC1, TMEM255A, STRC, LY6G6C, UPK1B, UPK1A, MEIS1, ZNF414, NKX6-2, LMOD2, PTPN22, HLA-DOB, SLCO2B1, LY96, PTHLH, MORN5, MYLK2, ALDH3A1, ART1, LST1, FAM25G, BCAS1, PF4V1, PPP1R3A,
TMEM86B, GCM2, LCP2, ACOX2, FITM1, FOXP3, CCNO, ZNF534, RNF224, RTN4RL1, TMEM156, IRX5, CD226, IL17B, LPAR5, ABCD2, IRX4, DCST1, CFAP221, ACKR1, STMND1, UCHL1, MAT1A, OPTC, SDC2,
PSME2, SCT, CLVS2, CD200R1L, JCAD, FHDC1, XRCC3, MRPS26, PDE6D, FAM131B, RAB3IP, DVL1, ETV3, RCHY1, PRR3, STIL, CYTH2, ACBD7, MEX3B, DNAH5, CSK, RAMP3, AMDHD2, SOD2, ZDHHC22,
EDC4, TTC31, KIFC2, PPP1R2, TSC22D2, MIMS1, NAB1, LRRTM1, LIN37, GPHA2, INSM1, GPR162, KLK8, XG, PTAFR, SPMIP8, CRLF2, CLTA, TMEM14A, UPK3B, ZNF668, CST6, GRIP2, GJC1, CHMP2B,
ATP5MJ, CLPB, EXOSC5, SDHAF2, SLX9, PIP5KL1, C19orf81, NUAK2, TMEM139, LRRN2, MSN, RBP7, ATG16L1, ABCC5, SLC7A8, ALDH4A1, TMPO, USP40, IPO11, ANXA2, ITGAE, ZNF76, MEGF11, RRAS2, CPSF3,
ERG28, KCNV2, RNF180

Decreased expression (126):
CLIC2, NPM2, DENND2D, IQCN, SLC46A3, TNNI1, ELMO3, TOMM20L, ARHGAP36, VAMP5, ACTA2, GPAT2, PROM2, SERF1A, NTNG2, ZNF492, SLC5A8, CLDN9, RTL5, OTOA, FKBP6, C2orf72, TFF3, PCDHGC3, SAMD15,
RGS22, DUSP13B, ZNF575, CCDC92, PEX12, ERICH6, TIGD3, CLUL1, IL1A, CDK20, COPS6, F2RL2, LRRC19, AQP3, TEX11, CABLES2, SNX12, NCK2, AIFM2, RIN2, YPEL1, OARD1, RMDN2, METTL15, STIMATE,
EIF4A3, TMEM276, CUL4B, TEX10, COA5, NBPF10, ZNF365, METTL24, KCTD11, SLC10A4, PRKG1, SPOPL, CEBPZOS, ZNF385D, OTOG, CHST1, IRAK2, ZNF268, PYCR1, SRRM5, USP6, TTC28, TULP3, IFFO2, ZC3H11A,
KLHL17, ABCG4, SYNM, RAB3IL1, SLC10A1, AOAH, SPOCD1, BMI1, CETN2, AKIRIN1, MCTS1, OPCML, C8orf82, MTHFD1L, DLGAP3, MARVELD3, ART3, LSG1, PCBP2, TNFRSF25, LRP12, CNOT2, PSPH, GNAO1, BMAL2,
SEPHS2, CNOT12, SUDS3, SIMC1, FEZF1, VPS11, TRPM7, UTP23, APOC1, ITGB3BP, DCDC1, SUV39H1, FGFR1, VAMP2, NSF, FAM185A, HSF2BP, TNFRSF8, ZCCHC14, RNF5, TCAIM, C19orf18, CHMP1A, NPLOC4, PBX4,
BRD3
